DCK
Homo sapiens, Harmonizome dataset CM4AI KOLF21J CRISPRi Gene Perturbation Atlas

deoxycytidine kinase. Deoxycytidine kinase (DCK) is required for the phosphorylation of several deoxyribonucleosides and their nucleoside analogs. Deficiency of DCK is associated with resistance to antiviral and anticancer chemotherapeutic agents. Conversely, increased deoxycytidine kinase activity is associated with increased activation of these compounds to cytotoxic nucleoside triphosphate derivatives. DCK is clinically important because of its relationship to drug resistance and sensitivity. [provided by RefSeq, Jul 2008] (NCBI Entrez Gene Database, 1633)

Set type: gene perturbation
Association: gene-gene perturbation associations by differential expression of gene A following perturbation of gene B
Measurement: gene expression by RNA-seq

Increased expression (215):
EDAR CDH5 MS4A4E SCN2B SLC46A2 CD19 IL22RA1 PRICKLE4 CX3CL1 TNFRSF6B FAM167A SLC5A1 CLDN2 PTPRH PTPRC PCDHA3 PCDHA2 RS1 CFHR5 TMPRSS11D ENPP6 TSGA13 GLYAT UNC13C F2
SOWAHB SPDYE11 ADAT3 C1GALT1C1L ZAP70 OR4D9 RPEL1 SPAG6 CD69 PSCA TKTL1 PAX9 PAX2 GPR25 ADGB BIRC3 NRROS NOTUM ACSL5 ATAD3A CHRD SPMAP2L TEX13C CABCOCO1 TBXT
CCN6 PLAAT4 TMEM275 ASDURF MT3 DDC CFAP107 MAJIN OR56B2 LY6S THSD8 LITAFD FAM240A ADAMTSL4-AS2 CFAP97D2 LY6L CFAP276 PTH1R ZG16 OR1C1 PGA5 RECQL4 S100B CDK5R2 SLC71A1
SLC9A4 GOLGA7B LRIT3 NR1I3 IL1R1 SOAT2 MYEOV C10orf53 FCMR GPR37L1 LY6H F3 ABCA8 CSAG3 FAM107B CLEC3A MAGEB17 SMIM23 DUOX2 GOLGA6D WFDC9 CALHM3 FAM177B IL36R POU2AF1
DRD2 NANOGNB CXCR6 ARR3 CEACAM16 HS3ST6 FNDC9 GLYATL3 CCL27 EDN1 FATE1 TRADD RESP18 CLEC18C ISLR LRRC43 F13B PSG5 RGS4 SH2D1A CSF1R MYLK2 RBBP8NL SLC25A31 IL18RAP
NT5C1B PRH2 DMRT1 RPL37A FBXO47 PROK1 CFAP47 PRPH FSHR PRR33 KCNV1 LY96 LRRC24 TOPAZ1 FUT5 R3HDML STOML3 ERP27 ABCD2 PITX1 TRPM8 IL17B PATE1 NPC1L1 LPAR5
NLRP5 C9orf50 TGM3 SPDEF CD180 IL23R COTL1 WDFY4 CCDC87 TGM1 SCTR PPM1N LEKR1 VIPAS39 CCT4 ZNF627 RPL35A IGFL3 TNFRSF13B HNRNPA0 GNL3 RPS24 SLC9B2 TMEM121 CDH10
MGST3 PLK1 MYOCD SLC9A8 TFAP4 ZNF253 FXYD2 ZNF462 FBXW5 PHPT1 ANAPC4 SYTL3 PLEKHH3 TAS1R1 CUZD1 EVL PPP1R3F MICALL1 CNTN3 KIAA1586 UQCC5 NOL9 EML6 ISOC2 CAPN3
EMC1 PRKAG1 RPL21 AP5Z1 ZNF121 ZDHHC21 ANGEL2 SMAP1 DNAL4 FGF11 TK2 THUMPD2 ARL5B IKBKE GLRX2

Decreased expression (111):
- PCDH9 (protocadherin 9)
- PLCB3 (phospholipase C beta 3)
- GMEB1 (glucocorticoid modulatory element binding protein 1)
- PFKP (phosphofructokinase, platelet)
- EFCAB5 (EF-hand calcium binding domain 5)
- PCDHA6 (protocadherin alpha 6)
- IFIH1 (interferon induced with helicase C domain 1)
- TBX22 (T-box transcription factor 22)
- SKIDA1 (SKI/DACH domain containing 1)
- POLQ (DNA polymerase theta)
- TTL (tubulin tyrosine ligase)
- NPSR1 (neuropeptide S receptor 1)
- LTBR (lymphotoxin beta receptor)
- C2orf76 (chromosome 2 open reading frame 76)
- ZNF157 (zinc finger protein 157)
- ALS2CL (ALS2 C-terminal like)
- RELCH (RAB11 binding and LisH domain, coiled-coil and HEAT repeat containing)
- TENM1 (teneurin transmembrane protein 1)
- ZNF416 (zinc finger protein 416)
- STX10 (syntaxin 10)
- CBARP (CACN subunit beta associated regulatory protein)
- PLA2G3 (phospholipase A2 group III)
- ZNF222 (zinc finger protein 222)
- CCDC200 (coiled-coil domain containing 200)
- TCOF1 (treacle ribosome biogenesis factor 1)
- MAP1LC3B2 (microtubule associated protein 1 light chain 3 beta 2)
- DVL1 (dishevelled segment polarity protein 1)
- PPP1R10 (protein phosphatase 1 regulatory subunit 10)
- UBTF (upstream binding transcription factor)
- GPM6A (glycoprotein M6A)
- ENPEP (glutamyl aminopeptidase)
- PTPRQ (protein tyrosine phosphatase receptor type Q)
- APOBEC3H (apolipoprotein B mRNA editing enzyme catalytic subunit 3H)
- TLR7 (toll like receptor 7)
- GPRC6A (G protein-coupled receptor class C group 6 member A)
- LOC112694756 (uncharaterized LOC112694756)
- TSPAN16 (tetraspanin 16)
- LVRN (laeverin)
- PTPN22 (protein tyrosine phosphatase non-receptor type 22)
- HLA-DPA1 (major histocompatibility complex, class II, DP alpha 1)
- VWA7 (von Willebrand factor A domain containing 7)
- CD300A (CD300a molecule)
- C6orf118 (chromosome 6 open reading frame 118)
- TMEM176A (transmembrane protein 176A)
- PF4V1 (platelet factor 4 variant 1)
- BAIAP3 (BAI1 associated protein 3)
- CNTF (ciliary neurotrophic factor)
- NKX3-1 (NK3 homeobox 1)
- MYH13 (myosin heavy chain 13)
- IRF4 (interferon regulatory factor 4)
- NXPE1 (neurexophilin and PC-esterase domain family member 1)
- HLX (H2.0 like homeobox)
- CYP4Z1 (cytochrome P450 family 4 subfamily Z member 1)
- IDO2 (indoleamine 2,3-dioxygenase 2)
- FNDC1 (fibronectin type III domain containing 1)
- HPX (hemopexin)
- EPB41 (erythrocyte membrane protein band 4.1)
- SDHC (succinate dehydrogenase complex subunit C)
- DRD3 (dopamine receptor D3)
- NME6 (NME/NM23 nucleoside diphosphate kinase 6)
- C20orf96 (chromosome 20 open reading frame 96)
- PWWP3A (PWWP domain containing 3A, DNA repair factor)
- HNRNPAB (heterogeneous nuclear ribonucleoprotein A/B)
- MAMLD1 (mastermind like domain containing 1)
- DCK (deoxycytidine kinase)
- ZNF614 (zinc finger protein 614)
- CHERP (calcium homeostasis endoplasmic reticulum protein)
- ALKBH8 (alkB homolog 8, tRNA methyltransferase)
- SLC20A2 (solute carrier family 20 member 2)
- CCDC142 (coiled-coil domain containing 142)
- H3C7 (H3 clustered histone 7)
- ANKLE2 (ankyrin repeat and LEM domain containing 2)
- CFAP20DC (CFAP20 domain containing)
- MLXIP (MLX interacting protein)
- FBP1 (fructose-bisphosphatase 1)
- IQCE (IQ motif containing E)
- CCDC88B (coiled-coil and HOOK domain protein 88B)
- NAV2 (neuron navigator 2)
- ACTG2 (actin gamma 2, smooth muscle)
- ZBTB16 (zinc finger and BTB domain containing 16)
- ENAH (ENAH actin regulator)
- KIF9 (kinesin family member 9)
- ETS1 (ETS proto-oncogene 1, transcription factor)
- BEX5 (brain expressed X-linked 5)
- RASGRF2 (Ras protein specific guanine nucleotide releasing factor 2)
- MUL1 (mitochondrial E3 ubiquitin protein ligase 1)
- ZNF155 (zinc finger protein 155)
- CACNA2D3 (calcium voltage-gated channel auxiliary subunit alpha2delta 3)
- PRKCE (protein kinase C epsilon)
- SLC25A37 (solute carrier family 25 member 37)
- COCH (cochlin)
- CNN2 (calponin 2)
- ADGRE5 (adhesion G protein-coupled receptor E5)
- QRFPR (pyroglutamylated RFamide peptide receptor)
- NAPG (NSF attachment protein gamma)
- ASPNAT (aspartate N-acetyltransferase)
- ZNF532 (zinc finger protein 532)
- CCR5AS (CCR5 antisense RNA)
- FAM111A (FAM111 trypsin like peptidase A)
- PNPLA8 (patatin like domain 8, phospholipase A2)
- TSPAN31 (tetraspanin 31)
- HS6ST3 (heparan sulfate 6-O-sulfotransferase 3)
- TBC1D10A (TBC1 domain family member 10A)
- GDPGP1 (GDP-D-glucose phosphorylase 1)
- DUSP18 (dual specificity phosphatase 18)
- ZNF423 (zinc finger protein 423)
- SUPT3H (SPT3 homolog, SAGA and STAGA complex component)
- IL18BP (interleukin 18 binding protein)
- ZNF487 (zinc finger protein 487)
- COA6 (cytochrome c oxidase assembly factor 6)
- PGM1 (phosphoglucomutase 1)
